Organism: Homo sapiens
Source: Harmonizome dataset LINCS L1000 CMAP CRISPR Knockout Consensus Signatures
Set type: gene perturbation
Association: gene-gene associations by differential expression of gene A following perturbation of gene B
Measurement: gene expression by L1000 assay

Increased expression (250):
IFI16 XIC CXCL12 CSTA CYP4B1 HSPB1 ADD3 ALCAM ADH1B SCGB2A1 CFI FABP4 SSBP2 IFI27 CXCL14 GPM6B ROBO1 ANXA1 AQP3 RGCC EIF5 OPHN1 FZD6 DAXX KRT5
ADIRF ATF3 SFRP1 SELL HEY1 NTRK2 NEBL TFAP2C ESRP1 PDE4B SCGB1D2 EIF5A HBB MCL1 XPO7 LAMP3 EDN3 BHLHE41 CD200 C7 ALDH5A1 ID4 TCN1 MME AQP1
SCD5 BEX3 KRT13 IGFBP2 FABP5 CSRP2 MX1 PELI1 SLC39A8 CLC TPBG SERPINB5 CXADR S100P EXOC5 ADAT1 CANX KRCC1 F2RL1 ITGA6 CTSS PTPRZ1 RARRES1 TFPI MARCKS
CA2 SCAMP1 ID3 LCP1 THBD TMEM50B PBK IFNGR1 GABARAPL2 FCGBP CFH HSP90AA1 IFIT1 C3 EHF AZIN1 AUTS2 ABLIM1 S100A8 CTSC BEX4 GATM IFI44 RGS1 CCNG1
SCGB2A2 EIF2S3 SLPI IFI44L SPARC HSBP1 NOLC1 ERAP1 DCN PLAT PLP1 TAGLN2 ACKR3 ISG20 TACSTD2 GGH CLIC5 SYT1 SELENBP1 TCIM HSPD1 SERPINA5 MECOM RCN2 STMN2
LXN CYB5R2 GNA13 CD52 FXYD3 RBBP4 ITGA4 LY75 GRB7 CCL14 ETS2 TMEM45A IRF6 PADI2 COX4I1 RAD54B LGALS13 CHN1 SGCE TRIM22 FAR2 CD59 KRT15 NCK1 TAF9B
TMT1A ANKS1B DIPK1A CLU RCAN1 MRPL19 FBLN5 ASCL1 ADH1C KRT23 ITM2C GABRP TRAM1 NMRK1 HHEX AOX1 HCRT THBS2 TSPAN3 BLNK UBA6 GTF2I THBS1 COL14A1 EEF1A2
TUBB2B EGR3 PEA15 MPO ATG5 MNDA GYPC BIRC3 IL15 DCHS1 MAP7 TP63 HLA-DRA SYBU SGK1 DAZAP2 NLGN4X GLT8D2 CRABP1 SKAP2 NLRP2 MTUS1 PCSK1 TRIM14 CD53
DHRS3 PLEK GUSBP3 LINC00623 HLA-DQA1 TRIM38 CHEK1 LY6D KLF6 S100B SSPN TMEM47 RBMS1 CCN2 PJA2 ADAM28 BTG3 EHD3 MUC16 CD69 MX2 IL1R1 MOXD1 CRABP2 DSC2
FAM171A1 STK10 CYB5R4 LAPTM5 MAP2K6 ESR1 UGT2B28 HMGCS2 IFI30 DPYSL3 GRAMD1C ABCA8 RAPGEF5 RMND1 TMPRSS4 SMARCC1 CD36 KRT81 MSLN F3 SLC25A37 FOLR1 CLDND1 ALOX5 HSPA4

Decreased expression (249):
GNA11, RPS4Y1, ADO, TCTA, TIMM22, TPSAB1, SMAD7, EIF1AY, POSTN, IPO13, KDM5D, PHACTR2, NXN, AKAP8, NSMF, TLK2, CCND1, HS2ST1, DDAH1, BRD4, SPATA20, PLAAT3, PDPK1, ANKRD10, TGFB1,
MICAL2, ZZEF1, AMDHD2, SH3BP4, COL9A2, P3H2, TMEM158, LTBP2, NPLOC4, RXRA, SKIC2, SLC4A2, CKM, SMTN, EML3, IGFBP1, PLOD2, FASN, MMP1, ERBB2, PLD3, DVL1, MLPH, AKAP8L, ATP13A3,
EFNB2, H2BC12, RERE, EPS8, IGHMBP2, SCAND1, TTC38, P4HTM, FAAP100, NPY, LGR4, PLXND1, CA12, HGS, ACSL3, TAX1BP3, NACC2, TOM1, ACACA, ELN, DPP4, ADRB2, ACADVL, CAMK1, MRPL12,
ANAPC2, TYMP, NAPA, SMS, AKR1C2, LSS, GTF3C1, SCAMP4, PLK2, STK39, TECR, NBL1, CDA, NEDD4L, WIZ, DLGAP4, PENK, ATG4B, CPSF4, DMPK, GSTT1, CFTR, G6PD, DDX3Y, AKR7A2,
DPM3, GRAMD4, CD151, MYO10, AGT, RNPS1, CAMKK2, PKN1, MED16, ABHD2, MED13, GLA, PIEZO1, UAP1L1, COL2A1, NELFB, SERPINI1, CAPG, SHISAL1, STK25, SUGP2, ABCC3, REG1A, DVL2, MRPS2,
SIX2, TMEM135, AKR1C1, OGFOD3, TNFRSF12A, COL6A2, FZD5, PMM2, SLC7A1, XYLT1, CHKB, TBL1X, VWA1, CRLF1, ENC1, SIGLEC15, GCNT3, UBR4, LRP8, AKR7A3, GPR88, SIRT3, MAPK8IP3, LGALS2, GOLM1,
PPP1R26, KCTD14, GRWD1, TST, PDGFC, FN1, CLCN7, ARPP19, LMNB2, EMP3, NFIC, PDE4DIP, ZNF91, MAZ, USP48, GADD45G, PTP4A3, ACSL1, DAPK3, RHOD, SCARB1, PFKL, ATP6V1D, PLEC, GTPBP1,
CHST2, MAD1L1, INPP4B, TSKU, EHD2, CRTC3, MED15, TLCD3A, PFN2, BTBD2, GPX3, EMC6, PRKCZ, TBC1D16, PLEKHM2, BSG, PLPPR1, HACD1, TGM2, SEC16A, SGSM2, GALNT1, CAMTA2, ABCF3, RBM47,
MZF1, RETREG2, RAMP1, RALGDS, JUND, RCAN2, SIDT2, INPPL1, BCL2L1, PIP5K1C, SRRT, H2AX, PLCB3, ZBTB17, COCH, DGS2, CTH, MIOS, FST, STRN4, CTNS, AKT1, EXOC7, ABHD17A, ABL1,
BCAT2, RNF19B, TM7SF2, MGRN1, USP32P2, DGCR8, NCBP3, CHPF, CUX2, MED22, SLC46A3, HAS2, EIF3B, SLC36A1, CREB3L2, NDP, NAXD, AKR1C3, GALNT10, SMYD3, TMEM127, CLCN4, PARVB, BATF

Gene set: CRHR1
corticotropin releasing hormone receptor 1. This gene encodes a G-protein coupled receptor that binds neuropeptides of the corticotropin releasing hormone family that are major regulators of the hypothalamic-pituitary-adrenal pathway. The encoded protein is essential for the activation of signal transduction pathways that regulate diverse physiological processes including stress, reproduction, immune response and obesity. Alternative splicing results in multiple transcript variants. Readthrough transcription also exists between this gene and upstream GeneID:401884 (ADP-ribosylation factor 3 pseudogene), and the readthrough transcripts encode isoforms that share similarity with the products of this gene. [provided by RefSeq, Dec 2014] (NCBI Entrez Gene Database, 1394)
Link: https://ncbi.nlm.nih.gov/gene/1394
